Organism: Homo sapiens
Source: Harmonizome dataset Sci-Plex Drug Perturbation Signatures
Set type: drug perturbation
Association: gene-drug perturbation associations by differential expression of gene following drug perturbation
Measurement: gene expression by RNA-seq

Increased expression (500):
SCD, BCAS3, TFF1, DSCAM, DSPP, SLC7A2, LDLR, TPM4, MLPH, MALRD1, TPT1, RACK1, BCAS4, SGCG, DHCR7, DST, YWHAZ, SPTSSB, EZR, FDPS, DCDC2, FUT8, ALCAM, PBX1, PLXDC2,
CLIC4, FOXO3, KAT6B, NEDD9, DSTN, CELSR2, NRP1, TRPS1, TOB1, IDI1, FASN, HMGCS1, KMT2C, TFF3, TRIM37, MRPL13, LOC112694756, AHNAK, PABPC1, RPS3, CSDE1, PLCB1, ENSA, EEF2, PLEC,
RDX, INSIG1, RPS6, GATA3, ADGRG6, RPS18, MACC1, NAALADL2, ERBB3, ANK3, IRS1, MYO1E, RPL12, VMP1, SQSTM1, BASP1, RPS5, SLC26A2, VCL, BCAS1, RPL37A, TPM1, RPS9, ABHD17C, TMBIM6,
EVL, PCED1B, LMNA, RPLP1, ACTG1, MYL12A, KAZN, FTL, PAWR, FDFT1, SQLE, CEMIP2, H3-3B, RPS2, PTPRF, NAV1, TM7SF2, MYADM, MYOF, IQGAP1, PDCD4, OSGIN2, ATRNL1, RPL13A, RPS11,
CTSD, MYH9, LRP10, MAVS, NR3C1, IQCN, RPL10A, RPL7A, ITGB1, NECTIN2, ERC2, JUP, RPL29, DEPTOR, LPIN1, S100A14, RPS23, NOS1AP, RUNX1, ATRX, HERC1, ACSL3, HMGCR, MBNL1, BTBD9,
UBL4A, NEDD4L, GNS, LONRF2, ZNF148, MVD, ABCA12, SPTBN1, UNK, PHACTR2, ARL15, IRF2BPL, GLRA3, MIDEAS, CTBP2, ARHGAP12, LGALS3, USP32, LRP1B, NR4A1, MUSK, FERMT2, ABHD2, SLC38A2, SMIM14,
PPM1D, ZMYM5, LMBR1, ANXA2, ARFGEF1, FREM2, MGST1, SLC25A1, USP9X, EGR1, RBM47, NCKAP5, EEIG2, TUFT1, CSRP1, RPLP0, CPEB2, APOD, SGMS1, SAMD12, LITAF, MAP3K3, HLA-E, WEE1, RHOA,
EIF2AK3, INSR, BAG1, CD63, ATP2B1, NALF1, IMMP2L, CAP1, GRINA, MYLIP, RNF43, CTNNA3, CST3, MBTPS1, DOCK5, PTTG1IP, ABTB2, SPINT2, SNX29, PDLIM5, NAV3, QRICH1, CSNK1A1, ATOSA, KCNK6,
RAD23B, RPL15, FOXP1, CHD6, STAG2, CCDC6, MYO16, RPL27, SREBF2, ARSD, KLF6, MROH1, LAMP2, SPINT1, LMCD1, RPS8, SH3D19, CLIP1, ESCO1, AMOTL2, CCDC170, TKT, SYNJ2BP, JUN, ACLY,
SEMA3B, MTSS1, FAM174B, CLDN4, ACYP2, MIPEP, PRKAR1A, NR4A3, WDR6, SLC3A2, C1QTNF6, CAPN8, CLU, ARF4, GULP1, FAXDC2, EXOC6, ESYT2, FGF13, CACUL1, RPL26, SRGAP1, TBX2, SLC1A2, KDM5B,
SYNGR2, SPOPL, EIF2AK1, SUCO, ATP1B1, SH3BP5, OSBPL8, DENND4A, ERRFI1, TLE3, RPS16, RPS13, TIPARP, ITGB4, UBC, IQANK1, SPNS1, TXNIP, SLC25A29, RPS19, RPS15, NEBL, CPEB4, SLC25A25, RPL31,
TENM3, SF3B1, TRAM1, NOP53, SLC9A1, RPS7, PPP1R12A, RHPN2, EXT1, PNRC1, SPDEF, GARRE1, MAML1, DMXL1, RPL23, TCEAL4, DTNA, ZNF251, HUWE1, PRSS8, NAV2, SPTLC2, EEF1A1, OGA, CDYL2,
MAP3K7, AP3D1, LRRFIP1, SPAG9, FXYD3, HDAC8, PHLDB2, NIPBL, SLC7A5, MED13L, SIAH2, NPTN, GIPC1, PTPRG, WWC3, PRKCH, ETFA, TNRC6B, SETD1B, RAB11FIP1, PHF21A, C14orf132, SLC2A10, PFKFB3, IGF2R,
H4C8, ANXA3, FOXN3, RPL39, NUMB, RBMX, KANTR, KLHL24, CLINT1, SUPT20H, INPP4B, IGSF1, TJP2, ZNF704, SERF2, KIDINS220, RPS27, WDR70, RAB2A, KIAA1217, RBMS1, PTPN14, N4BP2L2, TRA2A, HIVEP3,
UST, ATP6AP1, PIK3IP1, CCDC186, ITPRID2, KIAA0513, LIMA1, KIAA0319L, RPL35A, THEM6, H1-0, CSTPP1, DDAH1, MGA, SECISBP2, FTH1, APLP2, JOSD2, CRACD, WDFY3, NRCAM, RPS4X, TACC2, FHIT, CD55,
MMAB, DNAAF9, RAB10, ZXDC, ARLN, CAPN9, NEO1, MXD4, MORF4L1, SRSF5, RNF149, ATP6V1C1, ARRDC1, UTRN, HMGN1, FBP1, XPC, CREBRF, VRK2, RHOC, MEIS1, ATP6AP2, PRKG1, GAB2, SFTPA2,
USP15, ITGA3, RPS27A, FAM177A1, LTAP1, RPSA, RPL18, EIF5, LCMT1, TBC1D9, MUC5B, YWHAG, TAOK3, LAGE3, PCNP, CHKA, CDK19, COL12A1, RREB1, CALML5, KDM3A, PRUNE2, NHSL3, H1-10, NPC1,
RNF19A, BCKDHB, MEF2D, DAPK3, REPS1, EPC2, EPB41L5, NR1D2, DAND5, SLC71A2, AAK1, TJP1, UBE2H, ARMH4, LTBR, UBE2B, MAL2, ZNF331, SCRN1, RNASET2, MSMO1, NBPF1, SF3A1, HIPK3, PTRH2,
ODR4, RPAP2, XRN2, ATP11C, TSPAN12, ANXA6, HNMT, POGZ, TCF3, ZFC3H1, REXO2, SLC38A1, WIPF1, ATP11B, NAA20, BPTF, SVIL, ITM2B, SNX30, KMT5B, UBE3D, RPL5, KYNU, HNRNPA0, UBA2,
DUSP5, PTMS, RIOK3, TUBGCP5, TBC1D17, STX7, N4BP2, DDIT4, SLC17A5, NHLRC3, GTF2IRD2B, RPL28, UXS1, BATF, ELOVL6, ORC4, SLC2A13, MAPK3, SLC27A4, ZNF248, MACROD1, EPS15, BFAR, HRNR, TTC17

Decreased expression (500):
WWOX, SEMA3C, BRIP1, ESR1, SULF2, TANC2, IGFBP5, BMP7, IFI6, LARGE1, ATAD2, THSD4, SMYD3, PKM, GAPDH, JARID2, ENO1, TUBD1, PACS1, MAST4, CCND1, AGR2, TUBA1B, CNKSR3, GPC6,
RAD51B, MACF1, MKI67, FZR1, TMEM64, APPBP2, TRIM33, BIRC6, HSPB1, UGDH, TOM1L2, PRKDC, PBX3, TET2, CENPP, EIF4G3, EMP2, GRHL2, NR2F2, RHOBTB3, FAF1, PPM1G, PTK2, PRKCE, ADCY1,
DNAJC1, LGALS3BP, SYNE2, CPA6, SCUBE2, ARID4B, SLC24A3, UBR5, SIPA1L1, GSE1, RPS6KB1, NUP160, POTEF, RAB31, GNAS, PMEPA1, MAP4K5, PPIB, KDM2A, CKAP5, ARID2, PPP2R5E, MAGI3, PICALM, GNA14,
PDS5A, APBB2, HIP1, PARD6B, CCSER1, PKP4, ERBB4, PPDPF, TIAM1, GREB1, BRCA1, STAT1, LDLRAD4, SKA2, CHLSN, PIK3R1, RANBP17, TUBB, TPD52L1, MARK3, ASPM, ATXN7L1, IGF1R, PCDH7, R3HDM1,
CAMKMT, NSMCE2, MED13, TRIO, TOP1, DOCK1, NHS, PLXNA4, SIDT1, EIF2AK2, SIPA1L3, DCAF7, BMPR1A, ATXN2, TPI1, HIPK2, SRSF4, PA2G4, PRRC2C, BMPR2, ATG7, ARID4A, TUBB4B, SBNO1, HECTD4,
CA12, TASOR2, ZFAND3, PRKD2, PCSK6, KRT18, KPNB1, THOC7, MTDH, YWHAB, WWC1, RAPGEF1, LRBA, FMN1, TRIP12, HMGB1, TOP2A, ECE1, BLTP2, ELOF1, SYTL2, NPAS3, VTI1A, VPS13B, SLTM,
SERPINA2, UBE2Z, PUM2, SPIDR, RNF213, NUP155, SLC25A24, PPFIA1, TCF7L2, SERPINA3, COA1, ZNF804B, GALNT6, PRRC2B, MED12L, PRKCA, ASAP1, ABL1, PLEKHA7, INTS2, SAPCD2, MSI2, CAPZB, HACD3, CELSR1,
POLR2A, RBL1, SLC39A6, CDC42BPB, R3HDM2, PCNT, ILF3, RERG, CDK5RAP2, ASH1L, PLK2, SLC38A10, SMURF2, RAD51C, MBD5, DCAF10, DHDDS, COPE, TP53, GOLGA4, CAMSAP2, APRT, MIS18BP1, ATP2A2, NUCKS1,
LIN54, SMC4, MSH2, TPR, FANCA, CMIP, PTBP3, POLA2, COX8A, HSP90AB1, CYBA, GPR137C, FCHSD2, CSE1L, PPP6R3, FANCI, CD151, RPL35, STXBP5, EPS15L1, RPRD1A, ALMS1, S100A10, VAV2, WDHD1,
SNRPA, XPO1, CUL3, SASH1, VAV3, PITPNC1, TEAD1, ZC3HAV1, KCTD3, XPO7, NECAB1, CEP128, C21orf58, FUS, PUS7, CREBBP, LUC7L, HECTD1, PRR14L, EPHA6, NDUFAF6, CDKAL1, EP400, ZFR, CALCR,
SENP6, VCP, PCBP3, ANKRD17, TYW1B, PHTF1, RAB30, FLNA, KPNA6, HNRNPUL1, FBXW7, CCAR1, POLR1A, DLGAP3, TRAP1, DHTKD1, CAMK1D, NUP107, SEPTIN11, UBR2, SCLT1, UBE3A, AFG2A, CAPN7, LLGL2,
NCAPG2, FRMD5, SMG1, GTF2IRD1, RAB22A, RPRD2, FNDC3B, OSBPL10, CALR, STK24, PRKAR1B, ATP5MC1, TAF3, GON4L, TRIM24, ZCCHC14, NUSAP1, NFIB, SF3B3, NOTCH2, NUP153, ATF7IP2, NHERF1, DIDO1, LRIG1,
KIF14, USP6NL, SLC1A5, SNRNP70, CENPE, TICRR, IFI27, ATXN1, ADAMTS19, RNF130, INO80, ARID1B, CENPF, FGF12, KIF15, DDX6, RNF168, GLO1, EZH2, SPATA13, MYBL2, DHX29, RPS17, CMSS1, STRN3,
AP1G1, E2F3, XBP1, POLA1, XRCC6, ILRUN, NDUFS8, CADPS2, TMEM164, PPM1H, LRCH3, PUM3, CYRIB, NTN1, NFATC2, C1orf159, LTBP1, ARPC2, DDX46, HSPH1, CHD8, EPB41L2, SMURF1, SLMAP, FBXO11,
ATXN7, GMDS, MCU, POLG2, EFNA5, PTPRA, ACAP2, CRTC3, PTPRS, SPSB1, CALM1, PXDN, IFNAR1, TOP6BL, ZMYM2, XPR1, CD24, LGALS12, CAPZA1, CEP350, BICDL1, STIL, TBL1XR1, EIF5AL1, NIBAN2,
MPHOSPH9, CD58, KIAA1671, PSMC3, PAFAH1B1, POLR3C, P4HB, PATJ, TCF12, XRCC4, NXN, CAMK2G, PIP5K1A, ZMYM4, KNL1, FAU, UIMC1, KIF20B, ADAR, TOM1L1, PRIM2, PRSS23, CCDC88C, PTPN1, DENR,
SAMD1, MKLN1, RC3H2, LARP1, ANKRD26, GPATCH8, PLOD2, CBR4, BRAF, ARTN, RARS1, AMZ1, NF1, PPP2R5C, BRCA2, ZMYND11, LDLRAD3, DDOST, CLTC, GPBP1, RCOR1, KLHL22, SPG11, MDN1, EPN2,
PRKCI, IQCB1, NT5C2, MYO9B, MMS22L, PHC3, AUTS2, SUPT5H, RPTOR, MSH3, ZDHHC20, CHD1L, NTAQ1, TPX2, TAGLN2, KHDRBS1, DNMT1, WDR82, UQCC1, SCAF8, XPO4, PSMD12, UBR3, MASTL, MNAT1,
RBPMS, UBE2K, EIF2B3, CNOT2, CHEK2, PPP1R12B, DNM2, RILPL1, DGKH, CXXC5, BTBD7, DPM1, RRP1B, PAK4, IP6K2, KTN1, NAA25, ENOX2, PRC1, GAPVD1, ORMDL2, PDXK, PDIA3, NIPAL2, HELZ,
RPS12, FUCA2, PAXIP1, ASF1B, SLC39A11, TUFM, DNAJC5, TXN2, YWHAE, DCAF5, ZC3H18, NEK1, AHCTF1, LPCAT1, BRD4, SMIM44, SIN3A, ARID1A, DENND1A, SIPA1L2, STK4, FOXJ3, ROBO1, MRTFB, UBTF

Set: MCF7_NVP-BSK805 2HCl_10µM_24h
NVP-BSK805 2HCl 10µM perturbation in MCF7 cell line at 24h timepoint (Sci-Plex)
